# CPC006 U937 6H-BRD-K15563106-177.6

Organism: Homo sapiens
Source: Enrichr library LINCS L1000 Chem Pert
Set type: genes differentially expressed after treatment with a drug or compound
Resource: https://clue.io/

Up-regulated or higher (106):
- ABR (ABR activator of RhoGEF and GTPase)
- ACOX1 (acyl-CoA oxidase 1)
- ADARB1 (adenosine deaminase RNA specific B1)
- ALDH1A2 (aldehyde dehydrogenase 1 family member A2)
- ANXA2P1 (annexin A2 pseudogene 1)
- ANXA2P2 (annexin A2 pseudogene 2)
- APLNR (apelin receptor)
- AQP1 (aquaporin 1 (Colton blood group))
- ARFGAP1 (ARF GTPase activating protein 1)
- ARID5B (AT-rich interaction domain 5B)
- ARIH1 (ariadne RBR E3 ubiquitin protein ligase 1)
- ATP5F1D (ATP synthase F1 subunit delta)
- ATP6V0A1 (ATPase H+ transporting V0 subunit a1)
- ATP8B2 (ATPase phospholipid transporting 8B2)
- ATXN2L (ataxin 2 like)
- CAPG (capping actin protein, gelsolin like)
- CAPRIN1 (cell cycle associated protein 1)
- CCL17 (C-C motif chemokine ligand 17)
- CD244 (CD244 molecule)
- CD80 (CD80 molecule)
- CEP72 (centrosomal protein 72)
- CEP76 (centrosomal protein 76)
- CMAS (cytidine monophosphate N-acetylneuraminic acid synthetase)
- COPS7B (COP9 signalosome subunit 7B)
- COPS8 (COP9 signalosome subunit 8)
- CPD (carboxypeptidase D)
- CRYGA (crystallin gamma A)
- CRYGB (crystallin gamma B)
- CRYGC (crystallin gamma C)
- CXCR5 (C-X-C motif chemokine receptor 5)
- CYP2W1 (cytochrome P450 family 2 subfamily W member 1)
- CYP51A1 (cytochrome P450 family 51 subfamily A member 1)
- DDB1 (damage specific DNA binding protein 1)
- DDR2 (discoidin domain receptor tyrosine kinase 2)
- DDX31 (DEAD-box helicase 31)
- DICER1 (dicer 1, ribonuclease III)
- DIPK2B (divergent protein kinase domain 2B)
- DMWD (DM1 locus, WD repeat containing)
- EI24 (EI24 autophagy associated transmembrane protein)
- ENDOU (endonuclease, poly(U) specific)
- FAM120A (family with sequence similarity 120 member A)
- FAM149B1 (family with sequence similarity 149 member B1)
- FOXM1 (forkhead box M1)
- FRMPD4 (FERM and PDZ domain containing 4)
- FSD1 (fibronectin type III and SPRY domain containing 1)
- HFE (homeostatic iron regulator)
- HNRNPA3 (heterogeneous nuclear ribonucleoprotein A3)
- HSP90B1 (heat shock protein 90 beta family member 1)
- HSPH1 (heat shock protein family H (Hsp110) member 1)
- HUNK (hormonally up-regulated Neu-associated kinase)
- HUS1 (HUS1 checkpoint clamp component)
- IDH3A (isocitrate dehydrogenase (NAD(+)) 3 catalytic subunit alpha)
- IFNGR1 (interferon gamma receptor 1)
- IGHM (immunoglobulin heavy constant mu)
- IPO7 (importin 7)
- ITGB4 (integrin subunit beta 4)
- KCNA10 (potassium voltage-gated channel subfamily A member 10)
- KCNA2 (potassium voltage-gated channel subfamily A member 2)
- KCNK5 (potassium two pore domain channel subfamily K member 5)
- KIF18B (kinesin family member 18B)
- KIR3DL1 (killer cell immunoglobulin like receptor, three Ig domains and long cytoplasmic tail 1)
- KLHL26 (kelch like family member 26)
- LILRB3 (leukocyte immunoglobulin like receptor B3)
- MEAK7 (MTOR associated protein MEAK7)
- MELK (maternal embryonic leucine zipper kinase)
- MFNG (MFNG O-fucosylpeptide 3-beta-N-acetylglucosaminyltransferase)
- MPP3 (MAGUK p55 scaffold protein 3)
- MPZL1 (myelin protein zero like 1)
- MVB12B (multivesicular body subunit 12B)
- NCKAP1 (NCK associated protein 1)
- NOX1 (NADPH oxidase 1)
- NPAS2 (neuronal PAS domain protein 2)
- NPAT (nuclear protein, coactivator of histone transcription)
- NPBWR2 (neuropeptides B and W receptor 2)
- NPM1 (nucleophosmin 1)
- NPM3 (nucleophosmin/nucleoplasmin 3)
- NR0B1 (nuclear receptor subfamily 0 group B member 1)
- NR0B2 (nuclear receptor subfamily 0 group B member 2)
- NR4A3 (nuclear receptor subfamily 4 group A member 3)
- NUP37 (nucleoporin 37)
- OGFRL1 (opioid growth factor receptor like 1)
- P2RY2 (purinergic receptor P2Y2)
- PAX4 (paired box 4)
- PDE4DIP (phosphodiesterase 4D interacting protein)
- PGRMC1 (progesterone receptor membrane component 1)
- PIP4K2A (phosphatidylinositol-5-phosphate 4-kinase type 2 alpha)
- PLCE1 (phospholipase C epsilon 1)
- PLEKHH3 (pleckstrin homology, MyTH4 and FERM domain containing H3)
- PPFIBP2 (PPFIB scaffold protein 2)
- PRAMEF11 (PRAME family member 11)
- PSORS1C2 (psoriasis susceptibility 1 candidate 2)
- PTPN21 (protein tyrosine phosphatase non-receptor type 21)
- RAB3GAP2 (RAB3 GTPase activating non-catalytic protein subunit 2)
- RELB (RELB proto-oncogene, NF-kB subunit)
- SHTN1 (shootin 1)
- STK38 (serine/threonine kinase 38)
- TAF6 (TATA-box binding protein associated factor 6)
- TAF7L (TATA-box binding protein associated factor 7 like)
- TBC1D1 (TBC1 domain family member 1)
- TCF12 (transcription factor 12)
- TCP11L1 (t-complex 11 like 1)
- TGM3 (transglutaminase 3)
- TM9SF1 (transmembrane 9 superfamily member 1)
- WASHC3 (WASH complex subunit 3)
- WFDC8 (WAP four-disulfide core domain 8)
- ZNF586 (zinc finger protein 586)

Down-regulated or lower (103):
- ACAT1 (acetyl-CoA acetyltransferase 1)
- ADAMTS1 (ADAM metallopeptidase with thrombospondin type 1 motif 1)
- ADAMTS2 (ADAM metallopeptidase with thrombospondin type 1 motif 2)
- ALDH3B1 (aldehyde dehydrogenase 3 family member B1)
- AMBN (ameloblastin)
- ANO2 (anoctamin 2)
- AOX1 (aldehyde oxidase 1)
- API5 (apoptosis inhibitor 5)
- AQP1 (aquaporin 1 (Colton blood group))
- ARL6IP4 (ARF like GTPase 6 interacting protein 4)
- ARRB2 (arrestin beta 2)
- ASGR2 (asialoglycoprotein receptor 2)
- ATF6 (activating transcription factor 6)
- ATP2B2 (ATPase plasma membrane Ca2+ transporting 2)
- ATP5PO (ATP synthase peripheral stalk subunit OSCP)
- BABAM2 (BRISC and BRCA1 A complex member 2)
- BDH1 (3-hydroxybutyrate dehydrogenase 1)
- BHLHE40 (basic helix-loop-helix family member e40)
- CA4 (carbonic anhydrase 4)
- CALCOCO1 (calcium binding and coiled-coil domain 1)
- CALML4 (calmodulin like 4)
- CANX (calnexin)
- CAPN9 (calpain 9)
- CASP6 (caspase 6)
- CCHCR1 (coiled-coil alpha-helical rod protein 1)
- CCNA2 (cyclin A2)
- CCNT2 (cyclin T2)
- CD68 (CD68 molecule)
- CDK6 (cyclin dependent kinase 6)
- CEP83 (centrosomal protein 83)
- CETN3 (centrin 3)
- CHD3 (chromodomain helicase DNA binding protein 3)
- CHEK2 (checkpoint kinase 2)
- CHN2 (chimerin 2)
- COG7 (component of oligomeric golgi complex 7)
- COL18A1 (collagen type XVIII alpha 1 chain)
- COPB2 (coat protein complex I subunit beta 2)
- CPNE1 (copine 1)
- CRB1 (crumbs cell polarity complex component 1)
- CREB1 (cAMP responsive element binding protein 1)
- CREBBP (CREB binding lysine acetyltransferase)
- CRELD1 (CRELD disulfide isomerase 1)
- CROCC (ciliary rootlet coiled-coil, rootletin)
- CRYZL1 (crystallin zeta like 1)
- CYP2A7 (cytochrome P450 family 2 subfamily A member 7)
- CYP3A43 (cytochrome P450 family 3 subfamily A member 43)
- DEPDC1 (DEP domain containing 1)
- DIAPH1 (diaphanous related formin 1)
- DLGAP1 (DLG associated protein 1)
- DOCK1 (dedicator of cytokinesis 1)
- DSP (desmoplakin)
- DUSP6 (dual specificity phosphatase 6)
- EED (embryonic ectoderm development)
- ELK4 (ETS transcription factor ELK4)
- ERN1 (endoplasmic reticulum to nucleus signaling 1)
- ESR1 (estrogen receptor 1)
- FBXW10B (F-box and WD repeat domain containing 10B)
- FBXW12 (F-box and WD repeat domain containing 12)
- FBXW4P1 (F-box and WD repeat domain containing 4 pseudogene 1)
- FKBP4 (FKBP prolyl isomerase 4)
- FOXG1 (forkhead box G1)
- GBE1 (1,4-alpha-glucan branching enzyme 1)
- GFRA2 (GDNF family receptor alpha 2)
- GNAS (GNAS complex locus)
- GNAT1 (G protein subunit alpha transducin 1)
- GPR18 (G protein-coupled receptor 18)
- GPRASP3 (G protein-coupled receptor associated sorting protein family member 3)
- HADHB (hydroxyacyl-CoA dehydrogenase trifunctional multienzyme complex subunit beta)
- HDAC6 (histone deacetylase 6)
- HMG20B (high mobility group 20B)
- HROB (homologous recombination factor with OB-fold)
- HSD17B11 (hydroxysteroid 17-beta dehydrogenase 11)
- ICAM3 (intercellular adhesion molecule 3)
- IGF2R (insulin like growth factor 2 receptor)
- IKBKE (inhibitor of nuclear factor kappa B kinase subunit epsilon)
- ITFG1 (integrin alpha FG-GAP repeat containing 1)
- LAMB4 (laminin subunit beta 4)
- LINC00588 (long independently transcribed non-coding RNA 588)
- LPGAT1 (lysophosphatidylglycerol acyltransferase 1)
- NPEPL1 (aminopeptidase like 1)
- NQO2 (N-ribosyldihydronicotinamide:quinone dehydrogenase 2)
- OPLAH (5-oxoprolinase, ATP-hydrolysing)
- PCM1 (pericentriolar material 1)
- PLPP1 (phospholipid phosphatase 1)
- PTK2 (protein tyrosine kinase 2)
- RFX5 (regulatory factor X5)
- RPN1 (ribophorin I)
- SCP2 (sterol carrier protein 2)
- SLC26A1 (solute carrier family 26 member 1)
- SLC38A6 (solute carrier family 38 member 6)
- SMNDC1 (survival motor neuron domain containing 1)
- SOX11 (SRY-box transcription factor 11)
- TNFRSF11B (TNF receptor superfamily member 11b)
- TSR3 (TSR3 ribosome maturation factor)
- UBE2J1 (ubiquitin conjugating enzyme E2 J1)
- XBP1 (X-box binding protein 1)
- ZNF451 (zinc finger protein 451)
- ZNF783 (zinc finger protein 783)
- ZNF79 (zinc finger protein 79)
- ZNF821 (zinc finger protein 821)
- ZNF862 (zinc finger protein 862)
- ZNHIT2 (zinc finger HIT-type containing 2)
- ZNHIT6 (zinc finger HIT-type containing 6)
